Organism: Homo sapiens
Source: Harmonizome dataset NIBR DRUG-seq U2OS MoA Box Gene Expression Profiles
Set type: drug perturbation
Association: gene-drug perturbation associations by differential expression of gene following drug perturbation
Measurement: gene expression by RNA-seq

Decreased expression (1):
MELTF

Set: AC-93-QD45_0.01uM
Dose=0.01uM, targeting CGAS (Novartis)
